# MGS625 Human old quad type2 diabetes v healthy GSE19420

Organism: Homo sapiens
Source: Enrichr library SysMyo Muscle Gene Sets
Set type: genes differentially expressed in disease samples or models against controls
Resource: http://sys-myo.rhcloud.com/

Up-regulated or higher (6):
RP11-24I21.1, RPS29, AC053503.12, BEST2, ATP2B1-AS1, PHKA2

Study: GSE19420
